# CPD001 MCF7 24H-colchicine-10.0

Organism: Homo sapiens
Source: Enrichr library LINCS L1000 Chem Pert
Set type: genes differentially expressed after treatment with a drug or compound
Resource: https://clue.io/

Up-regulated or higher (68):
ABCA5 ABCA6 ABCC5 ACSBG1 ADA ADCK2 ADRA1A AJAP1 AKIRIN2-AS1 APEH APOA1 ARF6 ARHGEF10 ART3 ASMTL ATP6V1D ATRAID ATXN2L B3GALT2 BAZ2A BHLHE40 CASP1 CCND2 CD86 CDC42EP4
CEP76 CHPF2 CLN8 COL4A3 COMMD8 CPD CTSB DTNB EFNB2 EIF4E ERBB3 FAM149B1 FAM153A FAM234B FAM50A GAPDH GAS2 GNL3LP1 GPR65 HCRT IL16 KNL1 LILRB3 MBNL1 MIS18A
MLEC NALF1 NEMP1 NEUROG3 NRG1 NRXN3 OTOF PAPPA2 PDE4A PDHX PLEKHH3 PRPF18 PSIP1 RABGAP1 RPN1 SH3BP5 TPI1 ZNF83

Down-regulated or lower (115):
CHD3, DNAJC2, PPP1R14B, PGAP4, RAB3GAP1, ABCC6, GAR1, CALCRL, NSUN6, DNAH17, ILRUN, AP3B1, RAI14, DGCR8, RBM15B, DRD1, CACNB3, WNT6, CXCR3, DGCR6L, GRK5, APOOL, DCAKD, CTNNA1, HGFAC,
ADAM5, DMP1, CRLF3, ARHGEF18, HARS1, AASDHPPT, ZNF274, MYDGF, IMPDH1, CNOT4, TPD52L2, DDX27, ADCY9, PHKB, GJB3, PRB1, ADRB2, DSC2, CSGALNACT2, CSTF1, H1-10, LSR, AGPAT5, DBP, GNAS,
CAB39, ABR, ARHGAP33, FLAD1, EHMT1, MNAT1, ANXA11, ARHGAP35, TOPBP1, EN1, CCDC15, CD180, WIPI1, NUDT2, SYPL1, GNPAT, FLNA, GTF3C2, FZD7, WIPF2, ACRV1, HELZ, BTF3, RETREG2, MTCL1,
CYP1A1, CLDN11, CCL5, ELK4, FUBP1, DUSP3, ITCH, CCDC25, DTX3, FAM163A, ZNF132, DNAJA2, CASKIN2, DDX19A, GRN, CD6, AMD1, DOCK6, LINC01558, COPS8, SUGCT, BACE2, PGRMC1, ACTG1, EBP,
WASHC4, ZNF586, ELK1, ZNF451, RALA, PIN1, AKAP7, CASP10, ASB8, DHX9, CEP83, ANK2, FFAR2, FMO2, FLT1
